Gene list: CPC007 MCF7 6H-geldanamycin-10.0
Species: Homo sapiens
Database: Enrichr library LINCS L1000 Chem Pert
Set type: genes differentially expressed after treatment with a drug or compound
Resource: https://clue.io/

Up-regulated or higher (30):
KCNK5, SNHG20, CRTC3, GTF2H2B, CRY2, CDHR1, CRB1, ATP2B4, P2RY13, ATP11B, ERLIN1, HSPH1, B3GALT1, CIB2, PKP3, CHST5, MOG, SPATA6, STIMATE, ZNF586, IGHM, TBC1D1, EML3, EPN2, CFAP410,
HSP90B1, GUF1, C5, ETF1, H2AC11

Down-regulated or lower (17):
AMACR, AP3S2, ARID5B, ARL6IP4, ATP6V1D, ATXN2L, BBS4, CACNB2, CAPRIN1, CFLAR, CYLD, ESRRA, GTSE1, TMCO1, ZSCAN12, ZYX, ZZEF1
